# CPC002 HCC515 24H-cyclosporin a-10.0

Organism: Homo sapiens
Source: Enrichr library LINCS L1000 Chem Pert
Set type: genes differentially expressed after treatment with a drug or compound
Resource: https://clue.io/

Up-regulated or higher (79):
ABHD4, ACP1, ACTB, ADAM10, ADH1B, APOL3, APOL5, ARL2BP, ASMT, ASRGL1, AURKA, BARX2, BUB1, C1orf56, C5, CALM1, CASP1, CASP10, CCL25, CD33, CD40, CDHR1, CDKL1, CLCNKB, CNTN1,
COPS7A, COQ8B, CPA4, CROCC, CRTAP, DCAF10, DLEC1, EEF1D, ENTPD1, EPN2, ERLIN1, ERMP1, ERVMER34-1, FABP1, FDFT1, FOXE1, FRS3, FSCN1, FUS, FZD1, GDI2, GRID2, GRM4, H2BC8, HCRTR2,
HDAC5, HLA-B, HPRT1, HSBP1, HSD17B11, ITGB5, JUN, KLHL27, LSM14A, MCOLN1, MLX, MNAT1, NOL3, OLFML2B, OXA1L, PDLIM1, PLS1, POLD4, POLE2, PRKAG2, RASGRF1, SDHAF3, SLC27A3, SOX11, SSBP2,
THAP11, TM4SF1, TPM1, TRIM13

Down-regulated or lower (59):
AAGAB, ADAP1, ADRB2, AP3S2, APOA1, ATP2A3, AURKA, BBLN, BLCAP, BTBD7, C2, CAPNS1, CASP1, CCND2, CD6, CD86, CDKN2C, CDYL, CHERP, CPNE3, CPNE6, CSTA, CYBB, CYLD, DKC1,
DTNA, EID1, EPS8, EXT1, FGF18, FGFR1, FGFR3, GUCY2C, HAT1, HSPG2, HUS1, IL1R1, LARP1, LHFPL6, LST1, MAP4K5, MMP2, NR4A3, PGRMC1, PLEKHH3, PMP22, PRPF18, PRRC2C, RARB, SATB1,
SPAG7, STAT5B, SYNRG, TANC2, TGM1, TNFAIP8, TRPV6, ZNF821, ZNF83
